CPC006 HEPG2 6H-uk 356618-10.0
Homo sapiens, Enrichr library LINCS L1000 Chem Pert

Set type: genes differentially expressed after treatment with a drug or compound
Resource: https://clue.io/

Up-regulated or higher (70):
ITGB1BP1, IFT122, BIRC2, CHN2, GTF2H3, NKAPD1, PPID, CD53, GRN, CRIPT, BCL10, PTGDR, PTMA, B9D2, PTN, ERG, GADD45B, FAM131B, EIF3M, CCND2, SLC5A6, LIG3, DBH, CNOT6, ADH1B,
ASRGL1, ATP6V1D, IQCH, PPIB, GUF1, EAF2, NR4A2, CD55, PTPN13, DYNLT3, STX1A, PROM1, RAP1GAP, TLCD3A, ACVR1, NR0B1, APC2, OLFML2B, COLQ, CDC14A, GRIK1, NR0B2, DNAJC6, HNRNPA3, PAX4,
TBC1D31, DCAF11, CEP76, ABCA4, JPT2, ENTREP3, CPD, APOA1, ADGRE5, AASS, CARD10, NPHP4, SSBP2, IDUA, ADH5, PLCE1, DDX28, FLJ42627, KCND3, KLHL20

Down-regulated or lower (27):
ERG, TNFRSF21, ISG20, TNFRSF4, AKIRIN2-AS1, ARHGAP25, ARHGAP28, DNAJC1, C6orf62, CAP2, CNTNAP1, CCL17, HNRNPH2, ADAMTS2, FN1, DDR2, PLEKHH3, PTPRA, IFT74, IPO13, AKR1A1, CALM1, BAHD1, PLXNA1, EGR1,
CA12, ARTN
